Genes Down-Regulated In iSPNs Of 3 Mon HdhQ50 Vs HdhQ20 PMID32681824
Homo sapiens, Enrichr library HDSigDB Human 2021

Study: PMID:32681824
Set type: gene signatures collected for Huntington's disease research
Resource: https://www.hdinhd.org/

Genes (103):
- COL19A1 (collagen type XIX alpha 1 chain)
- SPTAN1 (spectrin alpha, non-erythrocytic 1)
- DENND11 (DENN domain containing 11)
- CECR2 (CECR2 histone acetyl-lysine reader)
- PXN (paxillin)
- RNF26 (ring finger protein 26)
- MAPK8IP2 (mitogen-activated protein kinase 8 interacting protein 2)
- ETV5 (ETS variant transcription factor 5)
- DUS2 (dihydrouridine synthase 2)
- NAGPA (N-acetylglucosamine-1-phosphodiester alpha-N-acetylglucosaminidase)
- TAX1BP1 (Tax1 binding protein 1)
- WBP1 (WW domain binding protein 1)
- HS3ST2 (heparan sulfate-glucosamine 3-sulfotransferase 2)
- KANK1 (KN motif and ankyrin repeat domains 1)
- OBSCN (obscurin, cytoskeletal calmodulin and titin-interacting RhoGEF)
- GART (phosphoribosylglycinamide formyltransferase, phosphoribosylglycinamide synthetase, phosphoribosylaminoimidazole synthetase)
- TMEM229B (transmembrane protein 229B)
- SCD (stearoyl-CoA desaturase)
- KCNG1 (potassium voltage-gated channel modifier subfamily G member 1)
- ZDHHC5 (zDHHC palmitoyltransferase 5)
- LPGAT1 (lysophosphatidylglycerol acyltransferase 1)
- VASH1 (vasohibin 1)
- IQCK (IQ motif containing K)
- CNDP2 (carnosine dipeptidase 2)
- PABPC1 (poly(A) binding protein cytoplasmic 1)
- PDE3A (phosphodiesterase 3A)
- EPHB2 (EPH receptor B2)
- CFLAR (CASP8 and FADD like apoptosis regulator)
- NQO2 (N-ribosyldihydronicotinamide:quinone dehydrogenase 2)
- TMEM229A (transmembrane protein 229A)
- ETV6 (ETS variant transcription factor 6)
- ARHGAP19 (Rho GTPase activating protein 19)
- SLC8A1 (solute carrier family 8 member A1)
- NWD2 (NACHT and WD repeat domain containing 2)
- SPTBN1 (spectrin beta, non-erythrocytic 1)
- FEZF2 (FEZ family zinc finger 2)
- GRK3 (G protein-coupled receptor kinase 3)
- GALNT9 (polypeptide N-acetylgalactosaminyltransferase 9)
- SYT10 (synaptotagmin 10)
- TXNDC11 (thioredoxin domain containing 11)
- PIP4K2A (phosphatidylinositol-5-phosphate 4-kinase type 2 alpha)
- ARHGAP23 (Rho GTPase activating protein 23)
- SORBS2 (sorbin and SH3 domain containing 2)
- BACH2 (BACH transcriptional regulator 2)
- ZFC3H1 (zinc finger C3H1-type containing)
- ASB6 (ankyrin repeat and SOCS box containing 6)
- DEAF1 (DEAF1 transcription factor)
- TBR1 (T-box brain transcription factor 1)
- ABCC1 (ATP binding cassette subfamily C member 1 (ABCC1 blood group))
- RPS6KA2 (ribosomal protein S6 kinase A2)
- WFS1 (wolframin ER transmembrane glycoprotein)
- CYP26B1 (cytochrome P450 family 26 subfamily B member 1)
- SPTBN2 (spectrin beta, non-erythrocytic 2)
- ANK2 (ankyrin 2)
- TRIM9 (tripartite motif containing 9)
- NXPE3 (neurexophilin and PC-esterase domain family member 3)
- SATB2 (SATB homeobox 2)
- FMNL1 (formin like 1)
- TSPAN17 (tetraspanin 17)
- PABPC3 (poly(A) binding protein cytoplasmic 3)
- XYLB (xylulokinase)
- KLHL29 (kelch like family member 29)
- POM121C (POM121 transmembrane nucleoporin C)
- SQLE (squalene epoxidase)
- PKP4 (plakophilin 4)
- NDE1 (nudE neurodevelopment protein 1)
- ADO (2-aminoethanethiol dioxygenase)
- PDZD9 (PDZ domain containing 9)
- PDE1A (phosphodiesterase 1A)
- TMEFF2 (transmembrane protein with EGF like and two follistatin like domains 2)
- EXPH5 (exophilin 5)
- CCNG1 (cyclin G1)
- TYW3 (tRNA-yW synthesizing protein 3 homolog)
- UTP23 (UTP23 small subunit processome component)
- PDZRN3 (PDZ domain containing ring finger 3)
- RORB (RAR related orphan receptor B)
- CSGALNACT1 (chondroitin sulfate N-acetylgalactosaminyltransferase 1)
- SATB1 (SATB homeobox 1)
- AK3 (adenylate kinase 3)
- MBOAT2 (membrane bound glycerophospholipid O-acyltransferase 2)
- LRFN4 (leucine rich repeat and fibronectin type III domain containing 4)
- POM121B (POM121 transmembrane nucleoporin B (pseudogene))
- HRH2 (histamine receptor H2)
- AHCYL2 (adenosylhomocysteinase like 2)
- KCNH1 (potassium voltage-gated channel subfamily H member 1)
- EPHB6 (EPH receptor B6)
- NFIB (nuclear factor I B)
- KIF20A (kinesin family member 20A)
- NPC2 (NPC intracellular cholesterol transporter 2)
- MAML3 (mastermind like transcriptional coactivator 3)
- HDAC4 (histone deacetylase 4)
- AGPAT3 (1-acylglycerol-3-phosphate O-acyltransferase 3)
- NOL4L (nucleolar protein 4 like)
- SAMD1 (sterile alpha motif domain containing 1)
- PLEC (plectin)
- SNX33 (sorting nexin 33)
- POM121 (POM121 transmembrane nucleoporin)
- SST (somatostatin)
- NR4A2 (nuclear receptor subfamily 4 group A member 2)
- B3GALT2 (beta-1,3-galactosyltransferase 2)
- SAMD4A (sterile alpha motif domain containing 4A)
- SLC36A1 (solute carrier family 36 member 1)
- FOXN3 (forkhead box N3)
